Gene set: Upf3B-Mutant Behavioral Neurogenesis Defects GSE99112 1
Species: Mus musculus
Database: Enrichr library RNAseq Automatic GEO Signatures Mouse
Study: GSE99112
Set type: genes differentially expressed between conditions of a GEO RNA-seq study

Up-regulated or higher (249):
4933427D14Rik, 6820431F20Rik, 9330159F19Rik, 9430015G10Rik, Afg3l1, Ago4, Alg12, Angptl7, Antxr1, Arhgap33, Arih2, Atp10d, Atp13a4, AW554918, BC003331, BC005537, BC029214, Bdp1, Bicdl1, Brd2, Cacna1b, Casp2, Cbarp, Cbr1b, Ccdc138,
Ccdc148, Cd59a, Cdadc1, Cdc14b, Cdh24, Cep152, Cep250, Cers1, Cfap47, Cfap54, Chl1, Clec16a, Clec3b, Clgn, Coq8b, Cox18, Cpxm1, Crtc2, Ctc1, Cttnbp2, Cul9, Cwh43, Cyb5d1, Ddx23, Ddx4,
Depdc5, Det1, Dscam, Dscaml1, Dzip1, Efemp2, Egfem1, Elfn2, Eml2, Emsy, Eno1b, Ercc8, Exosc5, Fam13b, Fam149b, Fam78b, Fancm, Fbf1, Fbn2, Fbxw8, Fhip2b, Fis1, Fmnl3, Gak, Gdap1l1,
Gdpd3, Gigyf2, Gm10243, Gm10259, Gm10409, Gm1043, Gm14150, GM15440, Gm18551, Gm20683, Gm21092, Gm3020, Gm3252, Gm3411, Gm3739, Gm3756, Gm42933, Gm43580, Gm5436, Gm5855, Gm6123, Gm6352, Gm6483, Gm6728, Gm7887,
Gm8276, Gnptab, Gpatch11, Gpr15, Grik3, Grip2, Gtpbp6, H13, Helq, Hira, Il3ra, Impa2, Inpp5f, Invs, Ipo13, Irf9, Kansl1, Kansl3, Kat14, Kcnh2, Kcnh4, Kif17, Kif1c, Kif21b, Klhl29,
Krt77, Lrsam1, Megf8, Mettl16, Mettl2, Mettl25, Morn1, Msra, Mtfr1, Mybbp1a, Myh1, Myl12a, N4bp2l1, Ndufa12-ps, Nin, Nnt, Nup188, Nup214, Ogfod1, Oprl1, Pan3, Patl1, Pced1a, Pcsk7, Per1,
Per3, Pgam1-ps2, Phf1, Phrf1, Pisd-ps2, Pmaip1, Pnpo, Poli, Polr2m, Polr3c, Ppp4r1, Ppp4r1l-ps, Prelid3a, Rab4a, Rad52, Rbck1, Rbks, Rgs22, Rhbdd2, Rnf114, Rnf123, Rnf31, Rpl15-ps3, Rpl35a-ps2, Rpl35a-ps3,
Rpl35a-ps4, Rpl35a-ps6, Rps27a-ps3, Rtraf-ps, Sbf2, Sbno1, Scmh1, Secisbp2, Selenoi, Sema4d, Sema4g, Sephs1, Sh3bp2, Sirt3, Slc18b1, Slc19a1, Slc25a36, Slc25a41, Slc25a53, Slc26a6, Slc26a8, Slc2a1, Slc35b1, Slc36a4, Slc43a2,
Slc45a4, Slx4, Snrnp48, Spring1, Srsf4, Srsf9, Stard9, Stk10, Supt20, Tagap1, Taok3, Tatdn2, Tbcd, Tent2-ps1, Tmem181b-ps, Tmem183a, Tmem8b, Tpm2, Trim41, Trim46, Trio, Trub2, Ttll5, Tuba1c, Tut7,
Twnk, Uba5, Ubap2, Unc45a, Unkl, Usp16, Usp36, Usp54, Uspl1, Uty, Vsig10l, Vwf, Wdfy1, Wdr83, Xndc1, Zfp280d, Zfp335, Zfp408, Zfp410, Zfp523, Zfp605, Zfp612, Zfp862-ps, Zfyve19

Down-regulated or lower (249):
6030458C11Rik, Abcd3, Abi1, Acaa1a, Actr2, Akr1e1, Aldh7a1, Ap3s1, Arl4a, Armh4, Atp5mc2, Atp6v1h, Bex1, Bex2, Bnip3, Brcc3, Btg2, C1d, Cab39, Cacul1, Cacybp, Cbx3, Ccn1, Ccnc, Ccnh,
Ccsap, Cct4, Cd33, Cdkn1b, Cebpzos, Cfap20dc, Cfap36, Chac2, Cilp2, Cmpk1, Cmya5, Cnbp, Coa6, Cort, Cox6c, Cox7c, Cpq, Cst3, Ctss, D030056L22Rik, Dleu7, Dnaja1, Dusp1, Edil3, Eif3e,
Eif3f, Eloc, Emx2, Eno1, Entpd4, Entpd4b, Extl2, F3, Fam107a, Fam76a, Fam8a1, Fcrl2, Fermt2, Fgfbp3, Fkbp1a, Fzd6, Gatad1, Gdi2, Gm16867, Gm28438, Gm3512, Gm5148, Gm6710, Gp1bb, Gpnmb,
Gpr150, Gramd2b, Gsdme, Gtf2a1, H1f2, H2ac18, H2bc4, H3f3b, Hdhd2, Hemk2, Hexb, Hmgb1, Hnrnpa0, Hnrnpdl, Hnrnph2, Hprt1, Hspa1a, Iars2, Ide, Idi1, Igfn1, Il17d, Insig1, Itfg1, Junb,
Khdrbs1, Klf6, Klhl23, Kpna2, Krt12, Ly86, Lyrm4, Mcts1, Mcur1, Med30, Mex3b, Mff, Mob4, Mplkip, Mpv17l, Msmo1, mt-Atp8, mt-Co2, mt-Nd4, Myg1, Naa30, Naaa, Nanos1, Ncoa4, Ndufa12,
Ndufb4, Ndufc2, Nek7, Nphs1, Nrarp, Nucleolin, Nudcd1, Nudt10, Ola1, Olfml3, Otud1, Ovca2, P2ry12, Paip1, Pawr, Pdcd10, Pdk3, Pla2g12a, Plaat1, Plac9, Polr2k, Ppid, Ppp2cb, Ppp3cb, Prkca,
Psip1, Ptges3, Rab14, Rab5a, Rab6a, Rab9, Rac1, Rad23b, Ramac, Rasgef1b, Rbfa, Rbp1, Rgs20, Riox2, RP24-77E13.4, Rpl12, Rpl13, Rpl15, Rpl22l1, Rpl23a, Rpl27, Rpl28, Rpl30, Rpl35, Rpl35a,
Rpl36a, Rpl39, Rpl5, Rpp14, Rps27a, Rps7, Rtraf, Scara3, Sec61g, Sema3a, Serbp1, Set, Sf3b6, Sft2d3, Spp1, Slc25a34, Slc2a5, Slc35a5, Smim10l1, Snrpc, Snrpd1, Snrpd3, Snrpf, Socs5, Sox2,
Sox9, Spi1, Spryd7, Ssb, Sub1, Syncrip, Taf9b, Tcea1, Tceal1, Tceal8, Tceal9, Tfrc, Tmed2, Tmed7, Tmem18, Tmem254, Tmem44, Tmem70, Tmx3, Tob1, Tra2b, Trappc6b, Trim59, Trmt10c, Tsen15,
Tspyl5, Ttc19, Txndc9, Ube2a, Ube2b, Ube2d2a, Ube2d3, Ube2e1, Ube2e3, Ubqln1, Ugp2, Upf3b, Uqcrb, Usp1, Vamp4, Yae1d1, Yipf4, Yme1l1, Ypel5, Zfp1006, Zfp36l2, Zfp945, Zfp951, Zxdb
